Organism: Homo sapiens
Source: Enrichr library LINCS L1000 Chem Pert
Set type: genes differentially expressed after treatment with a drug or compound
Resource: https://clue.io/

Up-regulated or higher (72):
- ABHD2 (abhydrolase domain containing 2, acylglycerol lipase)
- ANXA11 (annexin A11)
- AOX1 (aldehyde oxidase 1)
- APOC4 (apolipoprotein C4)
- APOOL (apolipoprotein O like)
- APPBP2 (amyloid beta precursor protein binding protein 2)
- ASGR2 (asialoglycoprotein receptor 2)
- ASH1L (ASH1 like histone lysine methyltransferase)
- ATP6V0D1 (ATPase H+ transporting V0 subunit d1)
- ATP6V0E1 (ATPase H+ transporting V0 subunit e1)
- AVEN (apoptosis and caspase activation inhibitor)
- BET1 (Bet1 golgi vesicular membrane trafficking protein)
- BLNK (B cell linker)
- BLOC1S1 (biogenesis of lysosomal organelles complex 1 subunit 1)
- BRCA2 (BRCA2 DNA repair associated)
- CACNA1I (calcium voltage-gated channel subunit alpha1 I)
- CAPN10 (calpain 10)
- CASP1 (caspase 1)
- CCDC25 (coiled-coil domain containing 25)
- CD58 (CD58 molecule)
- CDC42 (cell division cycle 42)
- CDK13 (cyclin dependent kinase 13)
- CERS4 (ceramide synthase 4)
- CNOT8 (CCR4-NOT transcription complex subunit 8)
- COMT (catechol-O-methyltransferase)
- CRHR1 (corticotropin releasing hormone receptor 1)
- CTBP2 (C-terminal binding protein 2)
- CTRB2 (chymotrypsinogen B2)
- CXCL9 (C-X-C motif chemokine ligand 9)
- CYP2R1 (cytochrome P450 family 2 subfamily R member 1)
- DCSTAMP (dendrocyte expressed seven transmembrane protein)
- DDO (D-aspartate oxidase)
- DENR (density regulated re-initiation and release factor)
- DLG3 (discs large MAGUK scaffold protein 3)
- DPT (dermatopontin)
- EPHB2 (EPH receptor B2)
- FAH (fumarylacetoacetate hydrolase)
- FBXL14 (F-box and leucine rich repeat protein 14)
- FZR1 (fizzy and cell division cycle 20 related 1)
- GGCX (gamma-glutamyl carboxylase)
- GLO1 (glyoxalase I)
- GULP1 (GULP PTB domain containing engulfment adaptor 1)
- HESX1 (HESX homeobox 1)
- HNRNPH2 (heterogeneous nuclear ribonucleoprotein H2)
- HSPA13 (heat shock protein family A (Hsp70) member 13)
- HTR3A (5-hydroxytryptamine receptor 3A)
- IL1R1 (interleukin 1 receptor type 1)
- ITGB3 (integrin subunit beta 3)
- KIF20A (kinesin family member 20A)
- KIF22 (kinesin family member 22)
- KNOP1 (lysine rich nucleolar protein 1)
- LHX1 (LIM homeobox 1)
- MAP2K2 (mitogen-activated protein kinase kinase 2)
- MEIS3P1 (Meis homeobox 3 pseudogene 1)
- NCR3 (natural cytotoxicity triggering receptor 3)
- NRP2 (neuropilin 2)
- PHKB (phosphorylase kinase regulatory subunit beta)
- PLGRKT (plasminogen receptor with a C-terminal lysine)
- PNLIPRP2 (pancreatic lipase related protein 2 (gene/pseudogene))
- PRKX (protein kinase cAMP-dependent X-linked catalytic subunit)
- RAB27A (RAB27A, member RAS oncogene family)
- RAB3GAP1 (RAB3 GTPase activating protein catalytic subunit 1)
- RFPL2 (ret finger protein like 2)
- SNTB2 (syntrophin beta 2)
- SYK (spleen associated tyrosine kinase)
- TAPBPL (TAP binding protein like)
- TCTN3 (tectonic family member 3)
- TFDP1 (transcription factor Dp-1)
- TLR5 (toll like receptor 5)
- VAV3 (vav guanine nucleotide exchange factor 3)
- VIPAS39 (VPS33B interacting protein, apical-basolateral polarity regulator, spe-39 homolog)
- ZNF813 (zinc finger protein 813)

Down-regulated or lower (43):
- AASS (aminoadipate-semialdehyde synthase)
- ABAT (4-aminobutyrate aminotransferase)
- ABCA1 (ATP binding cassette subfamily A member 1)
- ABCC3 (ATP binding cassette subfamily C member 3)
- ARL6IP1 (ARL6 interacting reticulophagy regulator 1)
- ASAH1 (N-acylsphingosine amidohydrolase 1)
- ASS1 (argininosuccinate synthase 1)
- ATF1 (activating transcription factor 1)
- ATP2B1 (ATPase plasma membrane Ca2+ transporting 1)
- ATP6V0A1 (ATPase H+ transporting V0 subunit a1)
- BZW1 (basic leucine zipper and W2 domains 1)
- CCKAR (cholecystokinin A receptor)
- CCNC (cyclin C)
- CDC16 (cell division cycle 16)
- CEND1 (cell cycle exit and neuronal differentiation 1)
- CHRNA3 (cholinergic receptor nicotinic alpha 3 subunit)
- CHRNA5 (cholinergic receptor nicotinic alpha 5 subunit)
- CLCNKB (chloride voltage-gated channel Kb)
- COPS2 (COP9 signalosome subunit 2)
- CTRL (chymotrypsin like)
- DPYD (dihydropyrimidine dehydrogenase)
- DUSP3 (dual specificity phosphatase 3)
- DUSP6 (dual specificity phosphatase 6)
- EPS15 (epidermal growth factor receptor pathway substrate 15)
- HHLA1 (HHLA1 neighbor of OC90)
- HNRNPH3 (heterogeneous nuclear ribonucleoprotein H3)
- HUS1 (HUS1 checkpoint clamp component)
- ITGA2 (integrin subunit alpha 2)
- ITGA5 (integrin subunit alpha 5)
- LDAH (lipid droplet associated hydrolase)
- NPM1 (nucleophosmin 1)
- NRIP3 (nuclear receptor interacting protein 3)
- PAH (phenylalanine hydroxylase)
- PCMT1 (protein-L-isoaspartate (D-aspartate) O-methyltransferase)
- PLCE1 (phospholipase C epsilon 1)
- RECK (reversion inducing cysteine rich protein with kazal motifs)
- REEP5 (receptor accessory protein 5)
- RUVBL1 (RuvB like AAA ATPase 1)
- STK38 (serine/threonine kinase 38)
- TGM1 (transglutaminase 1)
- TGM2 (transglutaminase 2)
- TNFRSF21 (TNF receptor superfamily member 21)
- WASHC3 (WASH complex subunit 3)

Gene list: CPD001 PC3 24H-albendazole-10.0
